# CRCGN014_HEPG2_24H:H23

Organism: Homo sapiens
Source: Harmonizome dataset Carcinogenome Chemical Perturbation Carcinogenicity Signatures
Set type: small molecule perturbation
Association: gene-small molecule perturbation associations by differential expression of gene following small molecule perturbation
Measurement: gene expression by L1000 assay

1-[2,2-dichloro-1-(4-ethylphenyl)ethyl]-4-ethylbenzene 20.71 um perturbation at 24 h in HEPG2 (Carcinogenome)

Increased expression (12):
UBQLN2, CCL2, BACE2, ABCC5, ATP11B, HERC6, MAP7, SMARCD2, MAST2, P4HTM, NOSIP, NUDT9

Decreased expression (21):
- RPS4Y1 (ribosomal protein S4 Y-linked 1)
- LDHD (lactate dehydrogenase D)
- HMGCS1 (3-hydroxy-3-methylglutaryl-CoA synthase 1)
- PCNA (proliferating cell nuclear antigen)
- ZNF586 (zinc finger protein 586)
- CDKN1B (cyclin dependent kinase inhibitor 1B)
- ZMIZ1 (zinc finger MIZ-type containing 1)
- VDAC1 (voltage dependent anion channel 1)
- TLR4 (toll like receptor 4)
- HERPUD1 (homocysteine inducible ER protein with ubiquitin like domain 1)
- CHMP4B (charged multivesicular body protein 4B)
- PPP2R5E (protein phosphatase 2 regulatory subunit B'epsilon)
- TUBB6 (tubulin beta 6 class V)
- IARS2 (isoleucyl-tRNA synthetase 2, mitochondrial)
- FGFR4 (fibroblast growth factor receptor 4)
- SLC7A5 (solute carrier family 7 member 5)
- ST6GALNAC2 (ST6 N-acetylgalactosaminide alpha-2,6-sialyltransferase 2)
- CDC20 (cell division cycle 20)
- GNAS (GNAS complex locus)
- MRPS2 (mitochondrial ribosomal protein S2)
- TCTN1 (tectonic family member 1)
